Set: Duchenne muscular dystrophy (DMD) C0013264 mouse GSE1025 sample 144
Species: Mus musculus
Database: Enrichr library Disease Perturbations from GEO
Study: GSE1025
Set type: genes differentially expressed in disease samples or models against controls
Resource: http://www.ncbi.nlm.nih.gov/geo/

Up-regulated or higher (324):
Aamdc, Aamp, Acot9, Acta1, Acta2, Actc1, Actg1, Actr2, Actr3, Adipoq, Ahnak, Akirin2, Akr1b8, Amot, Ankrd1, Anxa1, Anxa11, Anxa2, Anxa4, Anxa5, Apoe, App, Arf1, Arl2bp, Arl6ip5,
Arpc2, Atp1b3, Atp2a1, Atp5c1-ps, Atp5mk, Atp6v1g1, Azin1, B2m, Bbln, Bgn, Bin1, Brk1, C1qa, C1qb, C1qc, Ca3, Cacng1, Capns1, Capza1, Capza2, Cav3, Ccl2, Ccl8, Ccl9, Ccn2,
Ccr2, Cd164, Cd53, Cd63, Cd74, Cdc42, Cdkn1c, Cebpa, Cebpd, Cfd, Chchd10, Chd4, Chrna1, Chrnb1, Ckm, Cltc, Clu, Cnbp, Col3a1, Col4a1, Col4a2, Col5a2, Col6a3, Cox6a1, Cox6a2,
Cpe, Cpne3, Csnk1a1, Cst3, Cstb, Ctsb, Ctsd, Ctsl, Ctss, Dcn, Ddc, Dnaaf10, Dusp1, Dynll1, Eef1a1, Eif4a2, Eif4g3, Emp1, Eno1b, Erh, Errfi1, Fbln2, Fkbp1a, Flot1, Fos,
Fth1, Ftl1-ps2, Gabarap, Gadd45a, Gamt, Gatm, Gdi2, Gm11847, Gm15772, Gm6570, Gnai2, Gorasp2, Gstp1, Gys1, H19, H2-Aa, H2-Ab1, H2-D1, H2-Eb1, H2-K1, H2-K2, H2-Q7, H2-T13, H2az1, H2bc4,
H3f3a, H3f3b, Hdac2, Hif1a, Hnrnpa2b1, Hp, Hsp90aa1, Hspa5, Hspa8, Ifi211, Ifi27, Ifitm3, Igf2, Igkj1, Itgb1, Itm2a, Itm2b, Jund, Mpp1, Lamp1, Lamp2, Laptm4a, Laptm5, Lgals1, Lgals3,
Lgmn, Lilrb4b, Lmna, Lmo7, LOC674800, Lsp1, Ly6a, Ly6e, Lyz2, Map1lc3a, Mapk6, Mbnl1, Mef2d, Meg3, Mfap5, Mgp, Mir686, Mmp12, Morf4l1, Morf4l2, Mpeg1, Mrps34, Msrb1, Mt1, Mt2,
Psap, Mtch2, Mthfs, Myadm, Mybph, Myf6, Myh4, Myl1, Myl12b, Myl4, Myod1, Myog, Myom2, Myoz1, Napa, Ndfip1, Nisch, Npc2, Npm1, Nr4a1, Nutf2, Ociad1, Park7, Pcbp1, Pdlim3,
Peg3, Pfkm, Pgam1, Pgm2, Phlda3, Plac8, Pld3, Plk3, Plp2, Pltp, Pnrc2, Pomp, Postn, Ppia, Ppic, Ppp1cb, Ppp1r14b, Ppp3ca, Prkar1a, Prmt1, Prnp, Psma2, Psma3, Psma4, Psmb5,
Psmb7, Psmc1, Psmc6, Psmd12, Ptma, Ptms, Ptp4a2, Pvalb, Pygm, Rab18, Rab5a, Rad21, Rasa4, Rbbp7, Rbm3, Reep1, Reep5, Rhob, Rhoq, Rpl13, Rpl19, Rpl3, Rpl34, Rpl37a, Rpl6,
Rpl7, Rpl7a, Rpl8, Rps11, Rps15a, Rps16-ps2, Rps18-ps6, Rps23, Rps3a1, Rrad, Rsph3b, Rsrp1, Rtn2, S100a11, S100a13, S100a4, S100a6, Sat1, Scarb2, Scn1b, Sdhd, Selenot, Serp1, Serpina3n, Serpinb6a,
Serping1, Serpinh1, Sgk1, Mup1, Slc25a4, Snx3, Sqstm1, Stbd1, Strap, Strn3, Sypl1, Sypl2, Thbs1, Timp1, Tmed9, Tmem176b, Tmod3, Tmsb10, Tmsb4x, Tnfaip2, Tnnc2, Tnnt2, Tob1, Top1, Tsc22d1,
Tspo, Tuba1a, Tuba1b, Tuba1c, Tubb2a, Tubb6, Txn1, Tyrobp, U2af1, Ubap2, Ubc, Ube2g1, Ube2n, Uqcc2, Uqcrh, Vbp1, Vcl, Wdr1, Wsb2, Xbp1, Ywhah, Zfand6, Zfp36l1, Zranb2

Down-regulated or lower (276):
Eif1, Ndufv1, Polr2m, S100a9, Slc2a4, Mrpl51, Adcy2, Psmd1, Gnb2, Rpl37, Entpd4, Prkaca, Arfgap2, Bri3, Htra2, Pdcd5, Casq1, Gpr50, Ramp1, Polr2k, Ibsp, Mdh2, Tef, Plac9, Amd2,
Mmp13, Tab2, Ndufs3, Fabp3, Slc41a1, Krtap5-1, Csde1, Adss1, Slc25a20, Tle5, Mpc2, Ndufb9, Epn2, Atp5po, Dlk1, Sptbn1, Herc1, Fxyd1, Hint1, Sem1, Hbb-b1, Atp5pf, Adsl, Pptc7, Dynlt1a,
Med22, Tcea3, Ppib, Sar1a, Spats2, Col11a2, Cox7a1, Actn3, Nipsnap2, Actb, Uqcr11, Echs1, Myh8, Rps19, Ptp4a3, Ndufa8, Ndufv3, Plekhb2, Gnai3, Aco2, Pla2g12a, Golm1, Eef1a2, Ngp, Nudt3,
Jtb, Pkm, Eno3, Hspe1, Ryr1, Hbb-b2, Jak1, Timp3, Chchd3, Micos10, Fam120a, Ndufc1, Rpl5, Mrps31, Ltbp4, Tnnc1, Bloc1s1, Cops3, Myl3, Gcdh, Cib2, Tspan9, Glrx3, Rps5, Cox7b,
Rpl41, Fbp2, Mmp9, Tpm3, Slc4a1, Sct, Wbp1, Myl2, Ca2, Egln1, Trim28, Cox7a2, Uqcrq, Mb, Gm7367, Nrep, Ech1, Erdr1x, Myh1, Slc25a11, Spp1, Ddx39b, Mfge8, Mgst3, Uqcrc1,
Eci1, Acot13, Mfn1, Nrdc, Svil, Tmem223, Hrc, Rhoc, Rpl27a-ps4, Surf4, Ndufs1, Myh7, Smdt1, Pgam2, Tnni2, Cd24a, Twf2, Ndufb2, Col6a1, Abcb4, Cyc1, Aimp2, Coq9, Acp5, Ndufs6,
Rnf10, Rpl22l1, Xpr1, Cox8b, H1f0, Fkbp4, Ndufa6, Tmem250, Kpna1, Ldb3, Cmbl, Nrap, Bglap2, S100a8, Ppp6r3, Phpt1, Sod1, Actg2, Med27, Tomm7, Cox5b, Ank, Gsk3a, Gstk1, Ckmt2,
Atp5mj, Ctsk, Cirbp, Camp, Ndufb11, Ubl5, Fmc1, Idh2, Ndufa9, Uqcrb, Etfdh, Gaa, Coq10a, Ldha, Pigr, Chpt1, Oxct1, Ss18l2, Ckb, Art3, Smyd1, Col11a1, Mrps21, Rps6ka2, Alas1,
Mrpl30, Hadh, Phyh, Micos13, Ccdc6, Fmod, Pla2g1b, Tpt1, Rps2, Tmem119, Gsn, Hk1, Pxmp2, Ywhaz, Pgk1, Snrpg, Mstn, Ndufa11, Scd1, Nnt, Pdha1, Gpc3, Acadm, Hmgb3, Ndufs2,
Ybx1, Gstm5, Rpl18, Ndufb3, Abhd16a, Ndufab1, Sparc, Pum2, Ube2r2, Cs, Lsm7, Maged2, Bpnt2, Acyp2, Acyp1, Sec16a, Uqcr10, Rac1, Sdhb, S100a14, Prdx3, Alad, Elob, Padi2, Higd2a,
Timm23, Suclg1, Ak1, Gja1, Hadhb, Rpl28, Ndufs5, Timm8b, Ankrd28, Spop, GM19286, Creb3l1, Mlycd, Ndufa7, Clip1, Vegfb, Myl12a, Ccn3, Timm13, Igfbp6, Atox1, Ube2b, Pcolce, Rps27a, Fh1,
Rps26
